# LJP006 MCF10A 24H-palbociclib-10

Organism: Homo sapiens
Source: Enrichr library LINCS L1000 Chem Pert
Set type: genes differentially expressed after treatment with a drug or compound
Resource: https://clue.io/

Up-regulated or higher (39):
ANXA4, CEACAM6, CFB, ECM1, ERMP1, FEZ1, FHL1, FLNA, G0S2, GSN, GSTM3, GUSBP3, HBB, IFI27, IL1B, ISG15, ITGB2, KRT14, KYNU, LGALS1, LGALS3BP, LXN, MAF, MICAL2, MXRA5,
NAMPT, NDRG1, NQO1, OPTN, PYCARD, RAB31, SCYL3, SLC16A2, SLC2A3, SOX9, SPP1, SRPX, TM4SF1, ZFP36L2

Down-regulated or lower (137):
ANP32E, APOBEC3B, ARL6IP1, ASF1B, ASPM, ATAD2, AURKA, AURKB, BARD1, BIRC5, BRCA1, BUB1, CCNA2, CCNB1, CCNB2, CCNF, CDC20, CDC25A, CDC6, CDCA3, CDCA8, CDK1, CDKN2C, CDKN3, CENPA,
CENPF, CENPN, CEP55, CIT, DBF4, DDX3Y, DEPDC1, DHFR, DLGAP5, DONSON, DSCC1, DTL, ECT2, EMX2, ENPP2, ESPL1, EXO1, EZH2, FANCI, FBXO5, FEN1, FGFR3, FOXM1, GINS1, GINS2,
GTSE1, H2AX, H2AZ1, H2AZ2, H4C3, HJURP, HMGB1, HMGB2, HMMR, HNRNPH1, IGFBP2, IGL, KIF11, KIF14, KIF15, KIF18B, KIF20A, KIF23, KIF4A, KPNA2, LBR, LIG1, LMNB1, MAD2L1, MCM10,
MCM4, MCM5, MCM7, MKI67, MMP10, MTUS1, MYBL2, NCAPG, NCAPG2, NCAPH, NDC80, NEIL3, NEK2, NETO2, NPTX2, NUCKS1, NUSAP1, OIP5, PBK, PCDH9, PCLAF, PIMREG, PLK1, PRC1, PRUNE2,
PSAT1, PTTG1, RACGAP1, RAD51AP1, RANBP1, RBM25, RFC2, RFC3, RFC5, RRM1, RRM2, SDC2, SHCBP1, SMC4, SPAG5, SPC25, STMN1, SUV39H1, TACC3, TK1, TMEM176B, TMEM97, TMPO, TMT1A, TMX1,
TOP2A, TPX2, TRIP13, TRMT5, TROAP, TTK, TYMS, UBE2C, UBE2S, UBR7, YKT6, ZWINT
